Organism: Homo sapiens
Source: LncRNA2Target, expression changes after lncRNA knockdown or overexpression

Genes that go up (202):
ABCD3, ACTB, ACTG1, AGER, ALG1L11P, ANKRD62, ANXA1, ANXA2P1, APIP, ASB1, ASNS, ATAD2, B4GALT5, BCS1L, BLZF2P, BMP2K, BSN, CBX5, CCDC27, CCND1, CD83, CDC20, CHORDC1, CHST11, CLDN4,
COL26A1, COX8A, CSNK2A1, CTNND1, DAZAP1, DCBLD2, DCLRE1C, DCPH1, DDIT3, DNAJB13, DSCC1, DUXAP5, DYDC2, EED, EEF1A1, EGR1, EIF4G2, FANCI, FBXW11, FGD5, FGG, FIGNL1, FITM1, FOXN3, GANAB,
GHITM, GOLGA8Q, GP1BB, HDAC11-AS1, HIP1R, HMMR, HNRNPF, HNRNPK, HNRNPL, HNRNPU, HOXC-AS3, HS3ST1, HS6ST2-AS1, HSD3BP5, HSP90AA1, HSP90AB1, HSPA9, HTR3A, IDH3A, IFNA20P, IL4, IMPA1P1, INO80, INPP4B, IPO11,
ITGA4, ITPRID2, KIAA2012, KIF15, KIRREL1-IT1, KRT80, KRT83, KRT8P9, KRTAP4-9, LCN2, LGSN, LINC01287, LINC01498, LINC02044, LMLN-AS1, LRRC37A11P, LRRC7, MAGEB3, MALT1, MAPK1, MCM3, MIR124-1HG, MIR2052HG, MIR579, MKI67,
MT-ND2, MYBL2, MYH10, NAPSB, NCAPD2, NDUFB4P1, NR1D2, NR4A2, NSRP1P1, NUCLEOLIN, NUP85, OAZ2, OR2B6, P3H2, PCNA, PDP1, PHGDH, PNPO, PRDX1, PRPF8, PSIP1, PSMB4, PTGDR2, RABGGTB, RAI1-AS1,
RBP7, RFFL, RFPL3, RFT1, RHOBTB3, RN7SKP243, RN7SKP87, RN7SL182P, RN7SL330P, RNA5SP317, RNF148, RNU6-1263P, RNU6-1316P, RNU6-195P, RNU6-32P, RNU6-504P, RNU6-729P, RNVU1-18, RNVU1-6, RPL12, RPL12P10, RPL13AP7, RPL22P14, RPL5P4, RPL7L1P9,
RPS2, RPS26P28, RPSAP15, RTKN2, RXRA, SARS1, SCARNA14, SCARNA20, SEPTIN7, SERINC3, SFPQ, SHLD2P1, SLC25A40, SLC38A1, SLC38A2, SLC3A2, SLC6A4, SLC7A11, SLC7A5, SMAD6, SMCR2, SNORA13, SNORA49, SNORA7B, SNORA80C,
SNORD11, SPAG5, SSBP3-AS1, SUCLG1, TAS2R31, TFAP2A-AS1, THAP12P7, THRAP3, TMC3, TMEM260, TNFRSF8, TPPP3, TPTE2P3, TPTEP1, TULP1, TXLNB, TXNDC12, UHMK1, VAMP3, VCL, VEZF1, WARS1, WNT5B, XRCC1, ZNF217,
ZNF969P, ZSWIM6

Genes that go down (173):
A2M, ABHD10, ABO, ACSL5, AKAP12, AMBP, ANGPTL4, ARF4, ASPG, BMPR1B, BMS1P8, BPHL, C18orf21, C1QTNF9B, CATSPERD, CCNI, CCNL2, CEMIP, CERS4, CFAP44-AS1, CLIC5, CNBD2, COL19A1, COPB2, CTXN1,
CYCSP24, CYP4F8, DDX60, DTWD1, EEF1A2, EEF2, EIF4A2, ENPP7P6, ERLN, FASN, FGF13, FLRT2, FOSL2, GAPDHP1, GGTA1P, GOLGA3, GOSR2, GPR62, GTF2F2P1, H1-3, HAP1, HERC2P11, HEXA-AS1, HLA-DMB, HMOX2,
HOXC4, HSH2D, HSPB1P2, INO80C, ITPKA, JUP, KCNJ12, KCTD5, KMO, KRT17, KRT19, LAMB1, LBX2-AS1, LDHA, LINC00393, LINC00571, LINC01433, LINC02453, LIPC, LRP10, MAGED2, MCF2, MGRN1, MIR559, MPZ,
MRPL27, MT-ATP6, MT-CO1, MT-CO2, MT-CO3, MT-CYB, MT-ND1, MT-ND3, MT-ND4, NCALD, NHERF2, NOTCH3, NPIPA2, NPTX1, NR0B1, OLA1P3, OPA3, P4HA1, PABPC1, PABPC1P7, PAGE2B, PALM, PARP9, PDXK, PFKFB4,
PGK1, PGRMC1, PIK3C2A, PITPNM2-AS1, PKHD1, PLCZ1, PLSCR1, POLR2A, PPIA, PPIAP51, PTPRG-AS1, PTPRR, RAB11FIP4, RARG, REEP3, RHBDL2, RHOQ, RNA5SP364, RNF11, RNF138P1, RNF2, RNU6-509P, RNU6ATAC24P, RNVU1-22, RPL12P13,
RPL23A, RPL23AP33, RPL28, RPL31, RPL32, RPL35A, RPL39, RPL7, RPL7AP60, RPLP1, RPS10P18, RPS11, RPS15, RPS29P16, RPS6P16, SCD, SEC31A, SEMA4G, SETD7, SLC17A5, SLC2A1, SOX4, SPEG, SRPRA, SRSF11,
ST14, STAT1, STAT5A, STAT6, SUSD5, SYNGR4, TAOK2, TAS2R46, TCF25, TGIF2P1, TIGAR, TIMP2, TMC4, TOB1-AS1, TOMM20, TPT1, TSC22D1, TTC14, TUBAP2, UBA1, UPRT, WFDC8, YWHAZ

Experiment: LAST experiment 185
